# CRCGN015_MCF10A.WT.HP_24H:L19

Organism: Homo sapiens
Source: Harmonizome dataset Carcinogenome Chemical Perturbation Carcinogenicity Signatures
Set type: small molecule perturbation
Association: gene-small molecule perturbation associations by differential expression of gene following small molecule perturbation
Measurement: gene expression by L1000 assay

3,3'-dichlorobenzidine 96.79 um perturbation at 24 h in MCF10A.WT.HP (Carcinogenome)

Increased expression (15):
- CDPF1 (cysteine rich DPF motif domain containing 1)
- SESN1 (sestrin 1)
- MSRA (methionine sulfoxide reductase A)
- H2BC12 (H2B clustered histone 12)
- WIF1 (Wnt inhibitory factor 1)
- SPAG4 (sperm associated antigen 4)
- IKBKE (inhibitor of nuclear factor kappa B kinase subunit epsilon)
- APBB2 (amyloid beta precursor protein binding family B member 2)
- SGCB (sarcoglycan beta)
- TWF2 (twinfilin actin binding protein 2)
- ZMAT3 (zinc finger matrin-type 3)
- DHRS2 (dehydrogenase/reductase 2)
- FDXR (ferredoxin reductase)
- ERLIN2 (ER lipid raft associated 2)
- CLNS1A (chloride nucleotide-sensitive channel 1A)

Decreased expression (18):
- UBE2C (ubiquitin conjugating enzyme E2 C)
- TSPAN4 (tetraspanin 4)
- DERA (deoxyribose-phosphate aldolase)
- CNDP2 (carnosine dipeptidase 2)
- TENT4A (terminal nucleotidyltransferase 4A)
- UFM1 (ubiquitin fold modifier 1)
- EZH2 (enhancer of zeste 2 polycomb repressive complex 2 subunit)
- SMNDC1 (survival motor neuron domain containing 1)
- MCM3 (minichromosome maintenance complex component 3)
- RPA3 (replication protein A3)
- CANT1 (calcium activated nucleotidase 1)
- LYPLA1 (lysophospholipase 1)
- LILRB5 (leukocyte immunoglobulin like receptor B5)
- PSRC1 (proline and serine rich coiled-coil 1)
- CDK1 (cyclin dependent kinase 1)
- SULT1E1 (sulfotransferase family 1E member 1)
- POLE2 (DNA polymerase epsilon 2, accessory subunit)
- PRR15L (proline rich 15 like)
